# Anadamide

Organism: Homo sapiens
Source: Enrichr library LINCS L1000 Chem Pert Consensus Sigs
Set type: genes differentially expressed after treatment with a drug or compound
Resource: https://maayanlab.cloud/sigcom-lincs/#/Download

Up-regulated or higher (246):
ABCC4, CDC14B, SCD, AKR7A2, SPRR1B, AKTIP, DDX3Y, MYLK, TUBB2A, CXADR, CXCR4, PLN, NPY, SLC2A3, LIMCH1, PSRC1, SNCAIP, CYFIP2, TM4SF4, JAM3, GPSM2, INSM1, PAH, SPARC, MAL,
GFAP, PEPD, TREM1, OPTN, FGFR3, DNTT, TNFRSF11B, EIF1AY, HSP90AA1, C1S, BPHL, PTPRA, CDC25B, S100A7, LTB, AGT, ANXA13, ROBO1, MMD, C1QTNF3, IDH2, HLA-F, NANOG, CD9, CRBN,
SLC27A2, SLC17A3, AKR1B10, CRYL1, FZD1, NDNF, CEACAM5, PCDH9, HELLS, CALB1, MME, PARD3, ANXA4, SNRPB, CLDND1, GINS1, TKT, HSPA8, NQO2, BDH2, MACF1, SERPINB1, PNMA2, DCN, ATP1A2,
USP9Y, FNBP1L, RANBP9, CDH17, DPP4, PDE10A, TOP2B, TUBB2B, RCAN2, ARHGAP6, CTSK, IL7R, SOBP, DAB2, TARP, ID3, ATP5PD, ASCL1, LRIG1, DAPK1, BMP2, VIM, TOX3, NQO1, FOXF1,
ALDH1A1, PAMR1, MGAM, TMEM230, DIAPH2, SEC23B, MYH11, PAK1, UGP2, MORF4L1, DUSP1, INAVA, REG3A, IMPA2, ID4, HPGD, GCH1, TGIF1, SCN3A, RPS4Y1, RASGRP1, DPEP1, TYMS, CYP4F3, TRAPPC3,
SV2A, ANK2, PLPP3, LYST, MMP12, BNIP3L, NOX4, FZD5, IGLL1, ZDHHC11, TYRP1, NR3C1, FHL1, ACAA2, SCEL, PFKL, ADD3, ADGRG1, LACTB2, KDM5D, GPX2, STK39, MYOC, PDGFRA, SPINK1,
PRUNE2, PCM1, RCBTB2, PCNA, S100P, F5, NFASC, TF, VDAC1, CEACAM6, PDIA3, HAL, TCF21, SLC12A2, NEBL, DKK3, GPX3, GNG11, LLGL2, CD99, ALDH6A1, ID1, PBX3, ARPP19, PLIN2,
REG1A, CHPT1, TFPI, FRMD4B, DACH1, MAN1C1, VPS13A, CPE, KIF20A, MYO5C, SLURP1, GSAP, MEIS2, ACTG2, CRNKL1, PLEKHA5, SLC4A4, AUTS2, LIN28A, RHOBTB1, UBE2E1, AGTR1, PCLAF, ABCC3, PITX1,
KL, EMC2, MOXD1, AKR7A3, CD52, GJA1, LGR5, CRCT1, AKT3, AEBP1, TULP3, DLD, CD69, WASHC4, GREM1, ALDH3A1, C1R, BCL2A1, HGF, THBS2, EML1, IVNS1ABP, LAMTOR5, MPO, HOPX,
ACTA2, PSD3, SEMA6A, ZNF91, ECI2, CRISP3, CLDN10, SPRR1A, TLE4, ANGPTL2, CANX, NUP85, ARRB2, GK, GCA, FXYD2, TMPRSS11E, TM4SF20, PHYH, GATM, VAT1

Down-regulated or lower (246):
PHLDA2, SLC7A1, PADI2, BAD, TGFBI, VSNL1, RGS13, SHC1, RBP1, PIK3R1, G0S2, SERPINE1, PPP1R2, COL4A2, MMP7, ARMCX6, NPY1R, SNAP25, KRT14, SLPI, DNAJC12, SERPINA1, MX1, MET, CDCP1,
CXCL13, IFI27, VTCN1, LAP3, ZBED2, GSTM3, MAGEA6, CD59, GPX7, EFNB2, TACSTD2, GAS6, FAM3C, TNFRSF12A, HDAC9, DUSP5, WFDC2, MAPT, MT1F, CADPS2, MBD2, ASNS, CCN2, FHL2, DDX21,
MICALL1, IGFBP2, CLTB, PLEKHF2, GCLM, SEL1L3, AIM2, IGFBP4, KRT7, PROM1, CAV1, SLC7A5, COL1A1, THBS1, ESR1, ARHGAP17, HP, MICAL2, BCAR3, ORM1, SYT1, RUNX3, DKK1, PLAAT1, SERPINA3,
CAPN6, LIMS1, STK10, ACOT7, MT1X, LAMP3, CYB5R1, APOL1, NCAM1, GSTP1, STC2, S100A10, C1QB, NCOR2, LTBP2, CSRP1, ITGA6, HOXB7, PUF60, UCK2, SLC20A1, SLC17A7, IGFBP3, KLK5, LPL,
LDLR, IMP4, ACKR1, LDOC1, TAX1BP3, MSX1, LAMB3, HMOX1, RAB11FIP2, VLDLR, SLC30A1, SNAI2, REEP1, PLXNA1, LMO2, PLEC, SLC7A11, ADAT1, MAGEA3, SLC26A3, NELL2, CA2, NGFR, HPRT1, ZYX,
CTSH, CD93, ALCAM, SCGB1D2, APBB2, JADE2, PTDSS1, TBC1D1, MFAP5, RASA1, KLHL21, MYC, C4BPA, HAUS3, GREB1, HOMER1, MFAP2, EGR2, PDP1, PLAT, STIMATE, FABP4, MAGEA1, SLIT2, FOLR1,
MAMLD1, APOD, EHBP1L1, RAD51C, KRT5, FOXD1, KRT19, DLK1, CXCL2, WASF1, LSM5, CCN1, AHNAK, CTNNAL1, KCTD12, KRT17, NT5E, ADO, PLAC8, CNOT4, EHD4, FHOD3, SLC5A6, CCL19, TGM2,
RHBDF1, FCER1G, ITGA3, PTHLH, ZNF394, SEMA3C, PEA15, ITGAE, FKBP14, ARL4A, OBSL1, TGFA, KLF10, THBD, SPIB, LAMA3, SERPINA5, VEGFA, CAPRIN2, MEF2C, ADAMTS1, BCL3, ZNF532, FOSL1, ZBTB35,
PTS, HCFC1R1, ADCY9, CDC42EP3, TPM1, LAMC2, DUSP7, OLFML2A, MT1E, SCGB2A2, GALNT3, RAP1GDS1, RND3, PIP, SCO2, TNFSF10, STUB1, PNKP, WDR1, STEAP1, UGT8, GABRP, SELENBP1, FEZ2, RBBP8,
UCP2, IER5, CCDC86, CLU, RELB, LTF, P2RX5, UST, MT1G, TBC1D9, S100A6, PDLIM4, RIMS3, DCLK1, CAV2, CYBRD1, NEFM, NEFH, GNAI1, PRAME, STMN2
